Organism: Homo sapiens
Source: Enrichr library LINCS L1000 Chem Pert
Set type: genes differentially expressed after treatment with a drug or compound
Resource: https://clue.io/

Up-regulated or higher (106):
VIPAS39, FDFT1, COCH, JPT2, ADCK2, PKP3, LAP3, GIPR, UBE2C, PRKAR1A, ADAMTS7, HOMER2, AP1M2, CLCN7, HADHA, ATP6V1C1, CDC42BPA, B3GALT1, SPAG7, RMC1, HEBP1, CHD8, BNC2, MYO1F, BTC,
ZSWIM1, UBQLN2, RAP2A, CACNG5, CPS1-IT1, ARID1A, CENPS, BRAP, CALU, FMO2, CACNG4, HNRNPH2, SMNDC1, CARMIL1, FGA, ZXDB, GINS2, ZWILCH, ESS2, GYS1, C2orf68, DEPDC1, ZNF91, C2orf72, PTK2B,
CLTB, MIS18A, TMEM97, ACADL, EFR3B, RAC2, DNASE1L1, G6PC2, ESR1, AKT3, CAPZA2, ARHGAP25, CLDN7, NOX5, ZXDC, MAP3K4, AP2S1, CCR9, ZSCAN5A, ARMCX6, ZNF821, SEC61A2, ZWINT, ANGPTL2, DGCR11,
BAP1, CLN3, CAV2, BBX, ACRV1, CYB561, B4GALT3, NPR2, ACSBG1, CHD7, SNTB2, ADCY2, LARP1, APOA1, GNA11, AMDHD2, PGRMC1, KIF2C, C11orf71, HNF4G, ARID5B, PTPRF, CYTH1, HCG4, CAPN10,
CTRB2, CCDC59, FAM234B, ABCD3, KAT6A, ARRB2

Down-regulated or lower (55):
- ANK1 (ankyrin 1)
- ARF6 (ARF GTPase 6)
- ATP2B2 (ATPase plasma membrane Ca2+ transporting 2)
- BMP7 (bone morphogenetic protein 7)
- CCDC86 (coiled-coil domain containing 86)
- CCNC (cyclin C)
- CENPC (centromere protein C)
- CHML (CHM like Rab escort protein)
- CPOX (coproporphyrinogen oxidase)
- CXCR4 (C-X-C motif chemokine receptor 4)
- DBI (diazepam binding inhibitor, acyl-CoA binding protein)
- DICER1 (dicer 1, ribonuclease III)
- DYNC1LI2 (dynein cytoplasmic 1 light intermediate chain 2)
- EDA2R (ectodysplasin A2 receptor)
- ETS1 (ETS proto-oncogene 1, transcription factor)
- FTSJ1 (FtsJ RNA 2'-O-methyltransferase 1)
- H2BC8 (H2B clustered histone 8)
- HNRNPA3 (heterogeneous nuclear ribonucleoprotein A3)
- IDUA (alpha-L-iduronidase)
- IGHM (immunoglobulin heavy constant mu)
- IGHMBP2 (immunoglobulin mu DNA binding protein 2)
- KAZALD1 (Kazal type serine peptidase inhibitor domain 1)
- KRT4 (keratin 4)
- LMF1 (lipase maturation factor 1)
- MARS1 (methionyl-tRNA synthetase 1)
- NPEPL1 (aminopeptidase like 1)
- NPHS1 (NPHS1 adhesion molecule, nephrin)
- NPHS2 (NPHS2 stomatin family member, podocin)
- NQO2 (N-ribosyldihydronicotinamide:quinone dehydrogenase 2)
- PBX1 (PBX homeobox 1)
- PCBD1 (pterin-4 alpha-carbinolamine dehydratase 1)
- PGAM1 (phosphoglycerate mutase 1)
- PHKA1 (phosphorylase kinase regulatory subunit alpha 1)
- PKLR (pyruvate kinase L/R)
- PMEPA1 (prostate transmembrane protein, androgen induced 1)
- PPP2R5B (protein phosphatase 2 regulatory subunit B'beta)
- PRPF18 (pre-mRNA processing factor 18)
- PTPRC (protein tyrosine phosphatase receptor type C)
- RASGRF1 (Ras protein specific guanine nucleotide releasing factor 1)
- REEP4 (receptor accessory protein 4)
- RPA1 (replication protein A1)
- RPS6KB1 (ribosomal protein S6 kinase B1)
- RREB1 (ras responsive element binding protein 1)
- RUVBL1 (RuvB like AAA ATPase 1)
- SKIC2 (SKI2 subunit of superkiller complex)
- SLC25A13 (solute carrier family 25 member 13)
- SOX11 (SRY-box transcription factor 11)
- SYNRG (synergin gamma)
- TADA3 (transcriptional adaptor 3)
- TJAP1 (tight junction associated protein 1)
- USP15 (ubiquitin specific peptidase 15)
- WNT7A (Wnt family member 7A)
- WSB2 (WD repeat and SOCS box containing 2)
- XK (X-linked Kx blood group antigen, Kell and VPS13A binding protein)
- ZNF132 (zinc finger protein 132)

Gene list: CPC006 RMUGS 6H-ym-155-0.31
